Silenced gene: LENG8
Species: Homo sapiens
Database: CM4AI KOLF21J CRISPRi Gene Perturbation Atlas, Harmonizome

Up-regulated genes (313):
A1CF, ABCA4, ABCC3, ABCC5, ACAN, ACOT12, ACTL8, ADAM7, ADGB, ADRA2C, AEBP2, AGO2, AGT, AJM1, AKR1C2, ALLC, ALOX12B, AMBP, AMD1, AP2B1, APOA1, AQP7, ARL9, ARR3, ASB17,
ASCL5, ATP9B, AZIN1, AZU1, B3GNT3, BAHCC1, BARX1, BHMT2, BMP8B, BPIFB1, BRINP2, BTLA, BTN1A1, BTNL9, C11orf96, C1orf146, C22orf23, CABLES1, CAPS, CCDC22, CCDC85A, CCNA1, CD200, CD200R1, CD274,
CD36, CDC45, CDCP2, CDPF1, CEP70, CHRNB4, CITED1, CLCF1, CLDN9, CNDP1, COL8A1, COPS8, COX7C, CPLX4, CREB1, CSNK2A3, CSPG4, CSRNP1, CTRL, CXorf65, CXXC5, CYB5D1, CYRIB, DAW1, DENND6B,
DERA, DIO1, DLX4, DMP1, DNAJC22, DNASE1L2, DPEP1, DPRX, DPYS, DRD2, DSG1, DSN1, DUSP13B, EDN1, ENDOU, ENTPD2, ESPNL, ETNPPL, ETV2, EXPH5, EXT2, FAM107A, FAM151A, FAM181A, FER1L5,
FGF22, FGF8, FHL2, FXYD7, FZD4, GAB3, GABRR2, GALNT9, GALR3, GDNF, GGACT, GOLGA8H, GOLGA8R, GPR179, GPR75, GPT, GRAMD1A, GRM2, GYS2, H1-6, H6PD, HES3, HGF, HJV, HLA-DOB,
HLA-DPA1, HLA-DRB1, HOGA1, HSPB8, IBTK, IFT70B, IL10RA, IL31RA, ILDR2, INCA1, INSYN1, KCNE2, KCNJ8, KCNJ9, KCTD10, KIAA0930, KLF4, KPNA6, KRCC1, LAMB4, LAMP5, LARP7, LBHD1, LDLRAD1, LEPROT,
LIN9, LMX1B, LOC122539214, LOC124904411, LRRC56, LRRC61, LRRC63, LRRIQ4, LURAP1L, LY6K, MARS2, MCM3, MCRS1, MMP10, MMRN2, MORN5, MPPED1, MPZL2, MST1R, MTCL3, MUC5B, MUSK, MYBPC3, MYL7, MYO1E,
MYO6, MYO7A, MYPN, NBPF8, NDST4, NMNAT2, NOXRED1, NPIPA9, NPIPB9, NPY5R, NRP2, OAZ3, OOSP1, OPLAH, OR10A2, OR2B6, OR52P1, OR9G4, ORC3, OTOGL, P2RX3, P2RY8, PAX5, PCDHB12, PDLIM5,
PDYN, PEAR1, PGM5, PIANP, PKD1L1, PLCD4, PLVAP, PNLIPRP1, PODN, POLR2J2, POU2F3, POU4F3, POU6F2, PPP1R3C, PRKCZ, PRSS23, PRTN3, PSMB8, PTH2R, PTPN3, PTPRQ, QPRT, RAB21, RAF1, REM2,
RFPL3, RGS22, RHCG, RIBC1, RNASE1, RNF170, RPH3A, RS1, RSPRY1, RXFP2, SAMD1, SCAF11, SCN4A, SCNN1D, SCRT2, SEC14L1, SERPINA5, SERPINH1, SETSIP, SHISA3, SIRPA, SIRPB1, SLC17A7, SLC24A1, SLC25A15,
SLC46A3, SLC5A2, SLC5A5, SLC5A8, SLFN11, SLX1A, SOAT2, SPACDR, SPATA25, SPATA46, SPDYE16, SRPK3, SSTR5, ST6GALNAC6, STK32C, STX11, SUPT7L, SURF6, SUSD2, TCF12, TEKT2, TENT5B, TEX261, TF, THBD,
THRA, TIMM23, TMEM132D, TMEM150B, TMEM238L, TMEM31, TMEM52B, TMPRSS11D, TNFRSF13B, TNFSF9, TNKS, TNNI3K, TNS3, TRAPPC2L, TRIM50, TRIM72, TRPV2, TSPAN8, TTLL6, TUBA3D, TULP2, TUSC3, USP24, VANGL1, VWC2,
WLS, WRNIP1, YIPF7, YWHAZ, ZBP1, ZC3H11B, ZFP64, ZMAT5, ZNF383, ZNF512B, ZNF626, ZNF835, ZNF837
